Gene set: LRRFIP1
Species: Homo sapiens
Database: Harmonizome dataset CM4AI KOLF21J CRISPRi Gene Perturbation Atlas
Description: leucine rich repeat (in FLII) interacting protein 1.  (NCBI Entrez Gene Database, 9208)
Set type: gene perturbation
Association: gene-gene perturbation associations by differential expression of gene A following perturbation of gene B
Measurement: gene expression by RNA-seq

Increased expression (225):
SRL, PDIA2, SON, SLC35G6, OSGIN1, NCF1, GRXCR2, SLC25A41, CDKN2B, GJB3, OLIG1, NXPH3, PRELP, CISD1, CFHR4, CD2, LY86, LILRA5, NYAP2, SLC6A2, SLC5A1, KLRK1, CD19, CARTPT, GPR20,
SLC39A12, MRC1, GALR2, OR4D9, CSNK2A3, TPPP, SPON2, TLDC2, RBP4, TMEM52B, TBC1D4, TBATA, MYOM3, RFPL2, OTUD6A, C9orf152, PPIAL4G, MTHFS, S100A3, WNT8A, MISP, MUC20, NPC1L1, ACTL10, CIMIP2B,
TBXT, CCN5, GUCY1A1, PMIS2, CPHXL2, DERPC, H3-5, UNC93A, YIPF7, AVPR1A, WDR97, TENT5D, DRC5, TEKTL1, LY6S-AS1, ADAMTSL4-AS2, LOC124906010, ZNF593OS, SMIM45, LHFPL7, PEAK3, CFAP276, MYH7, MYH6, MYH10,
GDF10, IL5, UROC1, C3orf80, CLIP4, HPR, CLDN9, ARL5C, RHOXF2, C1QTNF1, S100B, ADGRG3, KLB, ADRB1, ASB4, TTR, TSPAN1, GATA2, LEKR1, OSTN, LRRC71, NKX2-5, COX7B2, C11orf91, GSTT2B,
HCRT, LRTM2, CTXN3, SLC17A8, ZBP1, RSAD2, AKR1B15, SEMG1, CCL27, CCDC154, RPA4, MORC1, ATF6B, DYTN, HCAR1, IDI2, ADORA3, AQP7, MUC13, PCDHGA3, CYP26B1, PCDHGA7, TIPE2, PCDHGA4, DRD3,
CGB2, FBXO40, COX6A2, EGR2, NPFFR1, TRADD, PRM1, PRPH, CXCR2, CHRNA2, CDH17, TSPAN32, HLA-DQB2, GABRG1, FCAR, FOXP3, PPY, OPTC, POTEF, LST1, DCT, TGM3, MEIS1, GCNT3, ASCL1,
IL17B, TMEM213, ANGPTL6, TGM5, CPN2, KRT34, MOS, DDX4, CYP4X1, DLX2, PDCD1, SLFN12L, CALML6, GPR62, PENK, PTGDR, LPAR5, TECRL, PLGLB2, SLC38A8, LYPD5, BCL2L15, SUN3, NEGR1, ANKRD54,
EDNRA, SLC29A4, XPOT, PKHD1L1, SLC16A6, ENTPD2, SBSPON, PIM1, AMER2, CRYBB3, AMIGO3, CDC34, COPB1, ADPRM, SLCO2B1, APOBEC3C, ANKRD18B, RAC1, FSTL3, RPLP0, SLC35D4, OASL, GNB2, MED20, N4BP1,
RSPH3, CRKL, EXO5, SARAF, A2ML1, RNF167, CDKL3, DNAJA2, FAR1, THAP12, CCDC66, FREM1, AIDA, ERLIN2, B3GALNT1, LMNB2, ZNF692, FAM53B, ANKRD50, SH3PXD2B, MTNAP1, MARCHF6, ZNF22, RSRC1, IPO13

Decreased expression (123):
MANEAL, GLMP, LRRC38, CD96, SYTL3, SLC8A3, TRPM1, ARV1, TMPRSS11F, NDRG1, PRSS53, BMX, NGF, MBOAT4, PPP1R3D, MYBPHL, PODNL1, RNF4, HMGN4, GNAT2, CA7, ASPA, UBE2V2, MAP3K2, HPCAL4,
HIGD1C, CYGB, LOC124900192, C1orf53, FOXP2, DSG1, GAPDHS, ASB9, TMPRSS3, TBX1, SP110, RAMACL, DRD4, LOC124903233, EFCAB12, LOC107985101, SLA, INSL3, ACSS1, GABRR1, AFAP1L2, RAD21L1, CXCL17, DNAH12, LCNL1,
ZAN, ANKRD65, TIGD6, CHST1, TDRD10, ZNF540, ERCC6, SLC4A4, FGF12, TMA7, MBD5, LRRC14, ATG7, ADAMTS4, WNT9A, B3GALT1, IL6ST, ICAM1, PEX12, MTTP, IL17RC, S100A10, PLXDC2, SPECC1, FANCD2,
MAP3K3, ZMYM2, C12orf42, BTN2A1, H2AC21, GPX8, CEP57, RGPD2, TRIL, MRPL21, KLHL26, ATP8A1, RFX2, DCPH1, MPP7, PCDH9, TK2, GMFB, CLPB, PNP, ROBO3, ZNF335, IDH3B, LIMCH1, COTL1,
DZIP3, USP50, FAT3, NME9, CNTLN, HADHB, TMEM220, KCTD5, SEC22C, ARMC9, SYNGAP1, HPS3, GLDN, BAG4, MOSMO, KRR1, TRPC6, PSMD12, ANKRD12, MLXIPL, XYLT1, BACH1, CADM3
